# CPC009 VCAP 24H-mls-0435541.0001-10.0

Organism: Homo sapiens
Source: Enrichr library LINCS L1000 Chem Pert
Set type: genes differentially expressed after treatment with a drug or compound
Resource: https://clue.io/

Up-regulated or higher (40):
CDC14B, NAXD, MNAT1, DSG2, NRF1, ENPP1, RNASEH2A, LMO4, APOE, TMEM230, SIKE1, ZSCAN12, FUBP1, APMAP, BMP3, PLXNA1, HLA-DRA, SPINK2, C5, EDA2R, ASMT, SLC30A10, ASGR2, PLXDC1, SLC38A6,
ALPK3, SRPK3, RIMS2, TAF1D, RFX1, SPPL2B, SLC22A1, SLC29A1, SRGN, ARHGAP35, FBXO11, FICD, EPN2, RGS5, ID2

Down-regulated or lower (25):
KCNJ12 SNHG20 LAMB4 MMP2 ANKRD12 PLEKHH3 SATB1 ZNF329 MTMR7 WASHC3 BCL6 FXYD3 DTNA PDLIM4 ABHD6 ADAM28 EDEM1 HAVCR1 APOA1 ASIC2 GABRG2 GFI1B PLIN3 COX7C CNOT4
